CA-23-CC52_1uM
Homo sapiens, Harmonizome dataset NIBR DRUG-seq U2OS MoA Box Gene Expression Profiles

Dose=1uM, Gsk417651A, TRPC6 Antagonists;TRPC3 Antagonists targeting TRPC3, TRPC6 (Novartis, 1096735)

Link: https://pubchem.ncbi.nlm.nih.gov/compound/1096735
Set type: drug perturbation
Association: gene-drug perturbation associations by differential expression of gene following drug perturbation
Measurement: gene expression by RNA-seq

Increased expression (36):
MYL12B, MVP, RPL37, HSPB1, GPX4, CCNI, RABAC1, KRT17, GUK1, SCAND1, RPS15, RPL18, MPG, COX8A, NDUFA3, TRAP1, YIF1B, LOC112694756, AK5, BLVRB, UBB, LGALS1, PSMC3, VPS28, FES,
MYL2, RPL18A, FAAP20, MAGED2, GAPDH, TNNI3, GRHL1, SNRPB, PAXX, SELENON, GPAA1

Decreased expression (9):
- NDN (necdin, MAGE family member)
- EIF2B2 (eukaryotic translation initiation factor 2B subunit beta)
- CHORDC1 (cysteine and histidine rich domain containing 1)
- EIF4G2 (eukaryotic translation initiation factor 4 gamma 2)
- OLA1 (Obg like ATPase 1)
- ACTG1 (actin gamma 1)
- TMED10 (transmembrane p24 trafficking protein 10)
- RAD23B (RAD23 nucleotide excision repair protein B)
- HDGFL3 (HDGF like 3)
